Organism: Mus musculus
Source: Enrichr library RNAseq Automatic GEO Signatures Mouse
Set type: genes differentially expressed between conditions of a GEO RNA-seq study

Up-regulated or higher (250):
Tuba1c, Tyrobp, Wdr83os, Cxcl16, Gpc2, Gm17383, Mdc1, Dtnbp1, Slc7a11, Ppp1ca, Fat3, Aamp, Cdkn1a, Tmem109, Mybbp1a, Clns1a, Mad1l1, C1qa, Ercc3, Cd180, Pacsin1, Nucb2, C5ar1, Hcar2, Fau,
Pfn1, GM43796, Nagpa, Cdc42ep2, Eya3, Psmd3, Wdr46, Fsaf1, Mutyh, Gm9845, Cap1, Wdr1, Fibp, Arhgdia, Fcer1g, Rplp0, Rpl3, Rpl8, Itga5, Actr1b, Thoc6, Olr1, Pdap1, Clec5a, Cmip,
Rplp1, Apobec3, Frrs1, E2f4, Cdc37, Cfl1, Naa40, Gtf3c5, Eif5a, 2610318N02Rik, Rplp2, Ccl4, Mthfsl, Psmd1, St3gal5, Slc16a10, Pabpc1, Bcl2a1a, Rps13, Diaph2, Eif3b, Mllt1, Pgp, Tlr2, Cd68,
Tnf, Gabarap, Rpl41, Adap1, Taf6, Ddx46, Copz1, Rpn1, Rrs1, Ptgs2, Mmp14, Fhl3, Lyar, Gpr84, Nup62, Ugt1a7c, Haus7, Plbd2, Arpc1b, Utp3, Lrrc59, Khsrp, Septin11, Csf2ra, Ap3s2,
Fgr, Cyba, Chd4, Rpl18, Rps19bp1, Tnfaip2, Birc5, Eif4a1, Pea15a, Akt1, Myh9, Slfn2, Eif3d, Fam149b, Nlrp3, Il1b, Sf3a2, Hnrnpab, Rpl36al, Eri1, Aup1, Sod2, Slc15a3, Pitpna, Nrm,
Mgat5, Cd14, Ebi3, Prkcsh, Tnfsf9, Lif, Ywhae, Bcl2a1d, Arhgdib, Sh3kbp1, Foxp4, Lrrc75a, Rcc2, Pabpn1, Ubap2l, Lrrc63, Eef1g, Ptms, Calr, Ckap2l, Tmco4, Ikbke, Abhd12, Cd63, Cd276,
Ncdn, Ckap5, Rpl28, Phgdh, Necap2, Rnf24, Il2rg, Lcp1, Naglu, Impdh2, Zfp395, Snx3, Ctsb, Pelp1, Rab5c, Rnasek, Capns1, Dlx6, Cxcl2, Tkfc, Crb1-ps, P4hb, Cux1, Actb, Snrpb,
Ctdnep1, Cox6a2, Evi2b, Ncln, Rpsa, Ccl9, Lclat1, Emp3, Urm1, Atox1, Slc35a4, Iqgap3, Nat8f7, Cotl1, Traf1, Tln1, Psme3, Rab1b, Ccl5, Cd52, Rad23a, Vps37c, Gapdh, Stx6, Rbm14,
Slc7a8, Ndufb7, Ctsd, Banf1, Mlec, Ttyh3, Uba1, Fastk, Adam15, Il1rn, Grn, Bcl2a1b, Zmynd15, Hivep3, Alg8, Ptbp1, Arpc4, Mocs1, Taf15, Plau, Grap, Ddx18, Hcls1, Cdk4, Ctsz,
Slc38a10, Rac2, Raver1, Tagln2, Cd69, Hmga1, Vac14, Ppp1r18, Prpf19, Kxd1, Eif3g, Atxn2l, Gtf2f1, Ppp2r5d, Fkbp2, Gnai2, Utp20, Ftl1, Apbb1ip, Ncstn, Lap3, Cmtr1, Csf2rb2, Coro1a, Mospd3

Down-regulated or lower (250):
3300002I08Rik 5330438D12Rik Adamtsl1 Adamtsl3 Adgrf4 Adgrf5 Adgrl4 Ager Ahcyl2 Ahnak AI464131 Amot Amotl2 Angptl8 Ankrd29 Antxr1 Anxa1 Ap4b1 Arhgap28 Arhgap29 Arhgap6 Arhgef5 Arl4a Atp1b1 BC068281
Bche Bmper Bmpr1b Boc Brdt Cacna2d1 Cav1 Cavin2 Ccnb2-ps Cd209f Cd24a Cdc37l1 Cdc50b Cdh1 Cdh11 Cdh6 Ceacam2 Cemip2 Cerkl Cert1 Cldn11 Clec14a Cnnm1 Col12a1 Col1a2
Col6a1 Col6a2 Cpe Cpne1 Ctxn3 Cybrd1 Cyp1b1 Cyp2f2 Cyren Cystm1 Cyyr1 Dlc1 Dlg2 Dnajc5b Dock5 Dock9 Dsp Dysf Ednra Efemp1 Elovl3 Elovl5 Eml1 Epg5 Erc2
Fam107a Fam217a Fasl Fbln1 Fermt2 Fhl2 Flrt3 Fmo2 Fn1 Gbp4 Gbp6 Gbx1 Gdf10 Gipc3 Gjb6 Gm10163 Gm10705 Gm12103 Gm12754 Gm15367 Gm15780 Gm15885 Gm15982 Gm15988 Gm17981
Gm21698 Gm3002 Gm5809 Gm5837 Gm6054 Gm7584 Gm8428 Gm8826 Gm9843 Gnmt Gprin3 Hcar1 Heg1 Hey1 Hey2 Hid1 Hpse Hspe1-ps3 Igfbp5 Igfbp6 Ildr2 Itga1 Itgbl1 Kbtbd11 Kcnk5
Kif9 Kitl Ky Lats2 Lhx1 Lrrc38 Mal Mal2 Mdfic2 Mobp Mrgpra2b Myom1 Nckap1 Nebl Nedd9 Neo1 Nfib Nhsl1 Nos3 Npr3 Npy Nr3c2 Ogn Olfm5 Olig2
Pakap Pcdh7 Pcsk5 Pde8a Pdzd2 Pglyrp1 Phldb2 Pkhd1l1 Pknox2 Pla2g5 Plat Plcb1 Plekha6 Plekhg1 Pltp Ccn3 Plxna2 Podn Prdm6 Prg4 Prkd1 Proser2 Prrx2 Prss23 Ptn
Ptpn13 Ptprd Rab39b Ranbp6 Rdh10 Reck Reep1 Rgmb Rgs5 Rhoj Rln1 Rnf217 RP23-157P17.1 RP23-253I14.4 Rpl14-ps1 Rpl31-ps24 Rps6-ps4 Rragd Rspo3 Samd4 Sele Sema3g Sema6d Serpinb6a Sfrp4
Sgms2 Slc16a1 Slc1a1 Slc25a24 Slc26a7 Slc2a13 Slc30a1 Slc40a1 Slc47a1 Slc4a10 Slc4a4 Slc52a3 Slc7a2 Slc9a2 Slco4a1 Slit2 Slit3 Sned1 Sntb1 Spry3 Sspn Stac Stap1 Strn3 Syn1
Tbx3 Tdrp Tek Tfcp2l1 Tgfbr3 Thbd Thsd4 Timp3 Tmem89 Tnfrsf11b Trabd2b Trnp1 Trpc3 Trpv3 Tspan11 Tubgcp5 Utrn Zfand1 Zfhx4 Zfp185 Zfp202 Zfp354b Zfp583 Zmynd10 Zrsr2-ps1

Gene set: Synaptic Material Clearance Cns GSE107635 1
Study: GSE107635
